Organism: Homo sapiens
Source: Harmonizome dataset Carcinogenome Chemical Perturbation Carcinogenicity Signatures
Set type: small molecule perturbation
Association: gene-small molecule perturbation associations by differential expression of gene following small molecule perturbation
Measurement: gene expression by L1000 assay

Increased expression (15):
CHMP6, LOC122526780, C2CD2, IKBKB, NR1H2, MAP7, CYB561, CLPX, KHDC4, SNRPE, CCNC, ZFP36, ETFA, GRWD1, MRPL19

Decreased expression (18):
- PSMD10 (proteasome 26S subunit, non-ATPase 10)
- S100P (S100 calcium binding protein P)
- EPB41L2 (erythrocyte membrane protein band 4.1 like 2)
- KIF20A (kinesin family member 20A)
- ATG4A (autophagy related 4A cysteine peptidase)
- UFM1 (ubiquitin fold modifier 1)
- MT1X (metallothionein 1X)
- FAIM (Fas apoptotic inhibitory molecule)
- FBXO21 (F-box protein 21)
- DTX4 (deltex E3 ubiquitin ligase 4)
- EGFL6 (EGF like domain multiple 6)
- KCTD7 (potassium channel tetramerization domain containing 7)
- GMPR2 (guanosine monophosphate reductase 2)
- COL4A5 (collagen type IV alpha 5 chain)
- DNAJB1 (DnaJ heat shock protein family (Hsp40) member B1)
- PLAG1 (PLAG1 zinc finger)
- MFAP1 (microfibril associated protein 1)
- ISLR (immunoglobulin superfamily containing leucine rich repeat)

Gene set: CRCGN015_HEPG2_48H:D24
n,n-dimethyl-n'-[3-(trifluoromethyl)phenyl]urea 10.73 um perturbation at 48 h in HEPG2 (Carcinogenome)
